# 1-Naphthyl Isothiocyanate-166.67 uM in DMSO-Rat-Primary rat hepatocytes-0.67d

Organism: Rattus norvegicus
Source: Enrichr library DrugMatrix
Set type: genes differentially expressed in rat or human cells and tissues after a compound
Resource: https://ntp.niehs.nih.gov/drugmatrix/

Up-regulated or higher (296):
Tollip, Oser1, Dus1l, H1f0, Yipf5, Isyna1, Ap3m1, Ube2f, Arl8a, Slc7a1, Rbm10, Sec23b, Rheb, Stk10, Pmm2, Pdia4, Secisbp2l, Taldo1, Pelo, Ccn2, Tmed2, Eif3g, Srsf5, Hspb8, Ctsl,
Rpl10, Mrpl9, Etf1, Pgrmc1, Amfr, Srp72, Tln1, Asns, Acaa2, Psmd3, Npm1, Hnrnpa1, Lmbrd1, Hspa5, Dgat2, Pnpla2, Frk, Ifrd1, Rnps1, Pdcd6, Pdk4, Prelid1, Lamtor1, Plaa, Pbld1,
Hspa8, Tuba1b, Rnf10, Zfp638, Zfp260, Pdia3, Psmb3, Haus8, Pts, Gadd45a, Dot1l, Shmt2, Prph, Prdx1, Cycs, Maml3, Dnajb9, Rpl23, Atf3, Gnpnat1, C1qbp, Map2k1, Spns1, Bzw1, Akr1b15,
Polr2g, Cnppd1, Chkb, Rab5if, Zfp219, Abcf2, Ldha, Cyp1a1, Fkbp11, Usp14, Jpt2, RGD1565157, Srxn1, Zc3h15-ps3, Flna, Urm1, Gpbp1, Dnajc3, Hnrnpk, Slc3a2, Cnn3, Golga7, Rab6a, Creld2, Sdcbp,
Abcc2, Gpnmb, Ppp1r15a, Sars1, Spcs3, Ssr3, RGD1561181, Atic, Gtpbp2, Psmc1, Vdac3, Bloc1s2, Commd6, Adprs, Manf, Comtd1, Cisd3, Ngdn, Ppp2r1b, Tmbim6, Eif2s1, Mtor, Ccl2, Dpagt1, Lrrfip2,
Ubqln1, Smox, Atp6v1c1, Ampd3, Glmp, Nsa2, Rpl39, Mat2b, Rpl6, Tmed10, Iars1, Zwint, Bag3, Acsl4, Cpt1a, Ttc1, Lsm8, Cfl1, Chmp5, Ran, Rsad2, Sar1b, Pum3, Cd44, Cdkn1a,
Rack1, Plcg1, Psmd11, Msmo1, Pfdn2, Dennd5a, Gstp1, Rnh1, Uso1, G0s2, Itgb1, Degs1, Sft2d1, Btg3, Esam, Kcna2, Kdelr2, Tgoln2, Decr1, Lcn2, Gars1, Ube2z, Eef1b2, Ap1ar, C17h6orf62-ps1,
Txn1, Rhog, Nrbp1, Net1, Srsf11, Rps3a, Yrdc, Nup93, Atp6ap2, Atp5mc2, Slc38a2, Tcp11l2, Slc48a1, Plekhb2, Nupr1, Smim14, Cstb, Ddx21, Uap1l1, Atp6v0b, Eef1g, Hnrnpm, Syvn1, Hadhb, Psmb7,
Rpl12, Ppan, Bri3, Tnfrsf12a, Sec22b, Tfg, Cxcl16, Fosl1, Psma5, Scamp4, Dazap1, Psmd2, Gpat4, Zranb2, Fbxw11, Canx, Cd63, Hbp1, Srm, Sod2, Tgif1, Tcp1, Tmem248, Orm1, Trim27,
Plpp5, Serp1, Klf6, Arpc1b, Rpl29, Prps1, Fkbp1a, Rpl10a, Acadl, Arfgap3, Sod1, Ube2b, Psmd13, Cxcl1, Sptlc1, Copa, Wbp2, Ppif, Ntmt1, Litaf, Fmo5, Herpud1, Kti12, Pdrg1, Azi2,
Gabarap, Psmc4, Osgin1, Tmem222, P4hb, Vps72, Ccng1, Rps15, Septin2, Acox1, Ctsd, Afg3l2, Psmd4, Eif2s2, Stmn1, Rsl1d1, Gsta2, Tceal9, Nqo1, Eif4e2, Abcf1, Sdf2l1, Wdr45, Ndel1, Anapc11,
Slpi, Chac1, Mag, Rcl1, Phb2, Hbs1l, Rps6, Usp3, Plk2, Vdac2, Yars1, Nop58, Grn, Psma1, Pgs1, Lamp1, Kansl2, Sumo3, Tprg1l, Gar1, Nploc4

Down-regulated or lower (304):
Abcb11, Abhd2, Acta1, Acta2, Adi1, Agrn, Akr1a1, Akr1c14, Akr7a3, Alad, Aldh3a2, Ankrd13c, Anp32a, Anpep, Anxa5, Apcs, Apoa1, Apoa2, Apoa5, Apoc1, Apoe, Arhgap8, Arl6, Arl6ip5, Asgr1,
Atp5f1c, Atp5mc1, Atp5mc3, Atp5pb, Atp5po, Atp6v1f, Avpr1a, Bkgd, Bola1, C13h1orf115, C2, C4bpa, C4bpb, C9, Ca3, Calm2, Carhsp1, Cav1, Cavin3, Cd302, Cd74, Cdh1, Cdh17, Cdo1, Cdv3l1,
Cebpd, Cfi, Cidea, Cideb, Cldn3, Clns1a, Cmbl, Cnp, Col4a1, Comt, Cops9, Cp, Cpb2, Csrp1, Ctsf, Cxxc5, Cyp1a2, Cyp26b1, Cyp2c22, Cyp2c6, Cyp3a18, Depp1, Dio3, Dlc1, Dnase2b,
Dnpep, Dohh, Dpp4, Dram2, Dstn, Dusp3, Dync1li2, Ebpl, Echs1, Egln3, Ei24, Emc10, Enpp3, Ephx1, Ero1a, Ethe1, F10, Fabp1, Fads3, Fam162a, Fth1, Furin, Gadd45gip1, Gamt, Gbe1,
Gc, Gclc, Gda, Gldc, Glod4, Glul, Gnb1, Gstm1, Gstt3, Gtf2b, Hadh, Havcr1, Hcfc1r1, Hdhd5, Hmga2, Hmgn1, Hmgn3, Hmox1, Hp, Hprt1, Hrg, Hsd17b6, HSD3B, Hspe1, Il1rap,
Immt, Insig2, Irf7, Itih3, Jtb, Kdelr1, Khk, Kmt5a, Lage3, Lcat, Ldhal1, Lgals3, Lhpp, LOC100910973, LOC120101643, Lurap1l, Lyplal1, Mal2, Manba, Maob, Map2k5, Mcee, Mdh2, Mfn2, Mgat1,
Mgat4b, Mgmt, Mgst1, Micos10, Mif, Mpc1, Mpnd, Mpst, Mrpl16, Mrpl45, Mrps16, Mrps30, Mrps7, Msrb1, Mtarc2, Mtmr11, Mxd4, Myadm, Ndufa5, Ndufb10, Ndufb5, Ndufb8, Ndufs7, Nfe2l2, Ninj1,
Nipsnap3a, Nlgn2, Nme2, Nme3, Nr0b2, Nrep, Nt5e, Pabir1, Pah, Palm2akap2, Park7, Pcbp1, Pdk1, Pdlim1, Pecr, Perp, Pfdn1, Pgam1, Pgap6, Pgk1, Phlda3, Pigr, Pkdcc, Pkp2, Plin3,
Pon1, Popdc2, Ppfibp1, Ppp1r3c, Proc, Psmb10, Psmb9, Psmd6, Psme1, Psme2, Ptgr1, Ptpn11, Pyroxd2, Rab17, Rarres2, Rbbp7, Rbis, Rbp1, Reln, RGD1564906, Rhoa, Rhoc, Rnase4, Rnf128, Rnf130,
Rnls, Rps11, Rps19, Rps20, Rrp7a, S100a16, Sdhb, Selenbp1, Selenop, Selenow, Septin9, Serbp1, Serpina10, Serpina11, Serpina3c, Serpina3m, Serpina3n, Serpinb9, Sh3bgr, Skap2, Slc16a3, Slc22a1, Slc22a18, Slc40a1, Slc4a4,
Snrpel1, Sparc, Spp2, Sptbn1, Sqor, Srd5a1, Stard10, Stbd1, Sub1, Sult1a1, Sult1e1, Swi5, Tacr1, Tagln, Tagln2, Tardbp, Tbca, Tceal8, Tgm2, Timm13, Tm4sf4, Tmem176a, Tmem183a, Tmem205, Tmem256,
Tmem41a, Tnfaip1, Trap1, Tsen34, Tst, Ttc13, Ttc19, Ttn, Tubb4b, Tubb5, Ube2l6, Ubl3, Ugp2, UGT1A6, Upb1, Uqcc2, Uqcrh, Urah, Usp18, Vegfa, Vmp1, Vps51, Vps9d1, Vtn, Wdr1,
Ybx3, Yipf1, Zfp36l1, Znrf1
